# CPC008 HT29 6H-vu0420364-1-10.0

Organism: Homo sapiens
Source: Enrichr library LINCS L1000 Chem Pert
Set type: genes differentially expressed after treatment with a drug or compound
Resource: https://clue.io/

Up-regulated or higher (116):
AGK, AHNAK, ANKRA2, ANXA2P1, APAF1, ARHGAP28, ASB4, ATP5MJ, ATP6V0A1, B4GALT4, BATF, BBS4, BNC2, C1orf56, C2orf68, CACNA1I, CACNG5, CAPG, CAPN9, CAPZA2, CASP1, CAT, CCHCR1, CCKAR, CD24,
CD81, CIAO3, CLCN7, CLTA, CNOT3, CNOT8, CRBN, CSH1, CTRB2, DCAF11, DDX31, DECR2, DICER1, DNAH17, DNAH6, DNAI2, DOCK6, DTNA, ENDOU, EPS8L1, EVI5, FAXDC2, GNAS, GNG12, GP2,
GPATCH2L, HAVCR1, HEATR1, HEBP1, HEY1, HLF, HLTF, HOXA11, HSPG2, HUS1, IDH3B, IFI44L, IFNA2, IFT122, IFT81, IGFBP1, IL16, IL6ST, INF2, ING1, IQGAP1, ITGA2, ITGA2B, KARS1, KCND2,
KRIT1, KRT12, LDOC1, LHCGR, LOC100508797, LOX, LPCAT4, MAP2K7, MAP3K11, MAP3K3, MIIP, MOG, NABP1, NFIB, NPR2, NR0B1, NR0B2, NRXN2, OTC, P2RY13, P2RY2, P4HTM, PHGDH, PLS1, PNLIPRP2,
POU4F3, PRKCI, PTPRC, PYCR3, RASA3, RBMX, RENBP, RETREG2, SYNRG, TADA3, TBC1D1, TCF12, THAP1, XYLB, ZNF148, ZNF329

Down-regulated or lower (145):
DCTN4, CALM1, TSR3, DDX3X, HIVEP2, KCNF1, ANGEL2, CHIC2, CREB1, FGFR2, CYB561, ASPHD1, CAPZB, FADS1, SRSF11, NPRL2, ACOT7, PPP1R7, DBH, TCERG1, GATA3, FAR2, PCM1, SLC35A1, EIF1AX,
RANBP9, VAPB, ACTL8, CASP6, HPRT1, JADE2, HFE, SESN1, AHI1, NUP93, DDIT4, EPAS1, RABEPK, DUSP4, HDAC6, OXSM, DAG1, INPP5D, ADGRG2, CDK8, PPP1R17, GRM4, TGFBR2, EEF1E1, CD33,
ADAM23, BAMBI, CHRNG, DHRS9, DUSP1, CROCC, COG4, TSPAN3, SLC25A16, APPBP2, CREBZF, GDPD5, PPIL2, ACTG1, DDX28, ALG12, EHD2, APP, COQ8A, IDS, CEP83, CD47, VAT1, AKR7A3, CREM,
ELAVL1, ADIPOR2, EPB41L1, GUF1, GRIK2, COG7, FLOT1, DACH1, HCN4, ARNT2, GZMA, EGFR, CTBP2, FZD8, ACOX1, CX3CR1, RHOV, AKR1C1, NR1I2, FAM32A, LAGE3, CDH6, EFCAB11, ALDH1A2, DBI,
HACL2, LCOR, FMO2, CRY2, H3C8, ARHGAP26, CUL4B, FAM13A, CTSG, FOXP3, CTSK, EHD3, TRIB1, AGFG1, FBXO11, EDAR, TFDP1, G0S2, ADSL, GRIK5, AP3S2, FOXF1, FANCI, CHMP2A, DR1,
ADO, PRR15L, DNAI1, FGF6, CSNK1A1, CD44, HGFAC, ACRV1, FHL1, ESRRG, IL4R, ADNP, GAD1, CDK1, FKBP2, ADM, DLG5, PRG4, KIR2DL1, ITGBL1
